Organism: Homo sapiens
Source: Enrichr library LINCS L1000 Chem Pert
Set type: genes differentially expressed after treatment with a drug or compound
Resource: https://clue.io/

Up-regulated or higher (28):
ADH5, APOOL, ASRGL1, ATP11B, ATP6V0A2, ATP6V0C, B3GALT4, BRD3OS, C2CD5, CHML, CRLF2, CYP2R1, CYP2W1, DNAH9, EPN2, FSCN1, GDI2, GRID2, HNRNPH2, INF2, JUN, KCNJ5, MAIP1, PGAM1, RPA2,
RPS6KB1, SNCA, TGFB2

Down-regulated or lower (8):
- CAPNS1 (calpain small subunit 1)
- CCDC33 (coiled-coil domain containing 33)
- CCDC40 (coiled-coil domain 40 molecular ruler complex subunit)
- CEP135 (centrosomal protein 135)
- CHRNA3 (cholinergic receptor nicotinic alpha 3 subunit)
- ESRRA (estrogen related receptor alpha)
- ID4 (inhibitor of DNA binding 4)
- OXCT1 (3-oxoacid CoA-transferase 1)

Gene list: CPC006 PC3 24H-cyclosporine-10.0
